GSE178340 1 V 9 CARFILZOMIB HUMAN
Homo sapiens, Enrichr library RummaGEO DrugPerturbations 2025

Study: GSE178340
Set type: genes differentially expressed after treatment with a drug or compound
Resource: https://rummageo.com/

Up-regulated or higher (315):
AAAS AAK1 ABHD12 ACACA ACSL3 AGPAT5 AIM2 ANAPC16 ANXA6 APOL1 APOL2 APOL3 AQP3 ARAP1 ARF1 ARHGAP30 ARHGAP9 ARHGEF2 ARHGEF6 ARID1A ARIH2 ATG13 ATM ATOX1 ATP13A2
ATP6V1G1 B4GALNT1 B4GALT3 BAK1 BCL2 BST2 BTN3A1 CAB39 CABLES1 CALR CANX CBX6 CCDC88C CCL3L1 CCNDBP1 CCNG1 CCPG1 CD1D CD200R1 CD38 CEACAM1 CEP350 CEP97 CFAP73 CHCHD10
CHD6 CHPF2 CHST15 CIB1 CLEC4E CLPTM1L CNDP2 CPNE5 CRYBB1 CSDE1 CTSB CTSD CTSO CTSZ CXCR4 CYB5R1 CYP26A1 DDI2 DDIT4 DENND6B DGKG DHCR7 DIXDC1 DNAH1 DPEP3
DST DSTYK DUSP5 ECPAS EDEM3 EEF1A1 EEF2 EIF2AK1 EIF4B ELAPOR1 ENC1 EPRS1 ERAP2 ERP29 EVI2A FAM3C FASTKD2 FBXO25 FBXO32 FKBP11 FLNB FLYWCH1 FMR1 FNBP1 FOXK1
FZD9 GALM GALNT2 GAPDH GATD3 GBP4 GCSAM GDA GHDC GIMAP8 GJA1 GNAS GNPDA1 GNS GOLGA3 GOLM1 H2BC4 HAPSTR1 HINT1 HIPK2 HNRNPLL HSD17B12 HSF4 HSP90AB1 HSPA5
HYOU1 IDH2 IGFBP3 IKZF3 IL2RG INPP4A INSIG1 IRF1 ISCU ITGB7 ITPK1 JAG1 KANSL3 KAT6B KCNJ4 KCNN3 KLHL6 LARP1 LCA5 LDLR LEFTY2 LHFPL2 LITAF LPXN LRP12
LTAP1 LZTFL1 MAB21L4 MACF1 MAF MAN1A1 MAP3K1 MAP3K5 MAPKAPK2 MARCHF5 MCL1 MCPH1 MDM2 MED13 MPPED2 MPRIP MRPL45 MTURN MYC MYO5A MYO6 MZB1 NACA NADSYN1 NAP1L1
NBPF14 NECTIN1 NHERF1 NIPAL3 NOMO2 NOTCH2 NR1D2 NUDT4 NUGGC NUP210 NXPE3 OAS1 OAS2 OAS3 OTUD4 PABPC4 PACS1 PDCD4 PDP2 PEAK1 PHACTR1 PHKA1 PLEK PLEKHB2 PLEKHH3
POMP POU2AF2 PPP1R2 PRDM1 PRKCB PRR15 PSMA1 PSMA5 PSMB2 PSMB4 PSMB7 PSMC5 PSMD1 PSMD2 RAB21 RAB5IF RASSF2 RBM38 RETREG3 RIOX2 RNF10 RNF187 RNF207 RPL13A RPL15
RPL17-C18orf32 RPL18 RPL19 RPL23 RPL27 RPL3 RPL34 RPL39 RPL6 RPLP0 RPS10 RPS12 RPS13 RPS18 RPS19 RPS27 RPS27A RPS3 RPS3A RPS4X RPS8 SARAF SCD SCNN1G SCPEP1
SDC1 SEC61A1 SELENOP SERINC2 SF3B2 SFTPA2 SH2B2 SHC1 SLC12A4 SLC25A20 SLC3A2 SLC7A11 SLC9A9 SND1 SNX11 SOCS3 SPECC1 SQSTM1 SREBF1 SRGN SRI SRXN1 ST3GAL1 STARD7 STC2
STK17A STMND1 STPG2 TCN2 TFAP2C TMCC2 TMEM135 TMEM178B TMEM255A TMT1A TMTC1 TMTC2 TNFRSF17 TOP2B TPCN1 TPD52 TPRA1 TPT1 TRIM31 TRRAP TXN2 TXNRD1 UAP1 UBC UBE2G1
UBE2J1 UBE2L6 UBXN4 UCHL1 UFSP2 UNC13B UPRT USP48 VCP VPS51 WARS1 WHRN ZFP36 ZNF3 ZNF740

Down-regulated or lower (247):
ABI1, ADAM10, ADAMTS2, ALYREF, ANKRD12, ANP32B, ANP32E, ARHGAP11A, ARHGAP18, ARHGAP19, ARID3A, ARID5A, ARL6IP1, ASPM, ATAD2, ATP1A4, ATP8B2, BARD1, BASP1, BCL2L1, BUB1, CADM1, CAMTA1, CBX3, CCDC15,
CCNA2, CCNL1, CD28, CD48, CDC6, CDCA5, CELF2, CENPE, CENPF, CENPI, CEP78, CHEK1, CKAP2L, CKAP5, CLN6, CNTRL, COL6A3, CREBZF, DAZAP2, DCP2, DDX39B, DDX5, DEK, DENND11, DEPDC1B,
DEPTOR, DHFR, DHX9, DNAJC13, DNAJC5, DOCK4, DONSON, DPF3, DPYSL2, DRAP1, DSCC1, DSPP, DTL, DUT, E2F7, ECT2, EDEM1, EML6, EPB41L2, ESCO2, EZH2, FAM111A, FAM111B, FANCG, FEN1,
FNIP2, FUS, GAS6, GJB2, GLDC, GMPS, GOLGA8H, GPRIN3, GTSE1, H2AZ1, H2AZ2, H3-3B, HAPLN4, HDGF, HELLS, HEMGN, HLA-E, HMGB1, HMGB2, HMGN1, HMGN2, HNRNPA1, HNRNPD, HNRNPF, HNRNPH1,
HNRNPH3, HNRNPU, HOOK1, HP1BP3, IGF2BP2, IL6R, IL6ST, IQGAP1, IQGAP2, ITGA8, IVNS1ABP, JADE3, KANK2, KCNQ3, KIAA0930, KIF11, KIF14, KIF20A, KIF20B, KLF6, KNL1, KPNA2, KPNB1, LAMP5, LDHA,
LMNB1, LRIG1, MACC1, MAP7, MAPK13, MCM4, MCM5, MCM7, MELK, MKI67, MMD, MSH2, MSH3, MSH6, MTMR10, MYBL2, MYH10, MYL12A, MYO1D, NASP, NAV2, NCAPG, NCAPG2, NCAPH, NEMP1,
NSD2, NTM, NUCKS1, NUDT21, NUF2, NUP50, NUP93, NUSAP1, OBI1, PAQR4, PCNA, PCP4, PDPK1, PKP4, PLK1, PLXNC1, PNRC2, POLR1A, PON1, POTEF, PRPS2, RAB36, RAVER2, RGS1, RHOA,
RNASE1, RRM1, RRM2, S100A11, SAE1, SEMA5A, SEPTIN10, SEPTIN6, SEPTIN8, SGO2, SH3KBP1, SHCBP1, SLAIN1, SLAMF7, SLC38A2, SLC44A1, SLFN13, SMARCE1, SMC3, SMC4, SMC5, SORT1, SPATS2L, SPNS1, SRRM2,
SSRP1, ST14, ST3GAL6, ST6GAL1, STAC, STBD1, STK38L, STMN1, SUB1, SULF1, SUMO2, SVIP, TACC3, TCAF1, TCF19, TEC, TFDP1, THRAP3, TIAM1, TIMP2, TMEM106C, TMPO, TMSB4X, TOP2A, TOPBP1,
TPM3, TPX2, TRAM2, TRIP13, TSPAN7, TUBA1B, TUBB4B, TXNDC5, TYMS, UBA2, UHRF1, UNG, USP1, VIM, WDR1, WEE1, XRCC2, YWHAH, YWHAZ, ZNF107, ZNF215, ZWINT
